Organism: Homo sapiens
Source: CM4AI KOLF21J CRISPRi Gene Perturbation Atlas, Harmonizome

Up-regulated genes (217):
LGALS14, C10orf143, ERCC4, NCMAP, TMEM253, PRRT1B, HLA-DOB, GBP3, ULBP3, ZNF534, RBM46, SPDYE2B, ESPNL, CAMK2A, DYM, CSTL1, HES3, P2RX7, SLC51B, HHIPL2, FCER2, EDAR, ZNF703, NWD2, HTR1B,
PKDREJ, GABRA4, PLGLB2, ETV2, RANBP2, ARID5A, UGT2B17, FAM86B2, UPK1B, ERICH6B, NR0B1, UBE2U, OSR2, SPRR1B, SLC9C2, PLEK2, SFTA2, XPNPEP2, CCDC18, ZNF436, GRM6, MAP1A, NACA2, BMP5, C1QL1,
SIGLEC1, DENND3, PPP1R27, ADGRE3, OR2AG1, CEP76, OR52A5, HSPA13, SCAMP4, PTGER4, FOXA2, PTPRQ, FILIP1, SBSN, C3orf22, PTPN13, ACSM5, CTXN2, SLC16A11, ENTPD8, ARHGDIB, SIGLEC11, PTGDR2, CERS5, ZNF804A,
MORN5, TGM4, SPATA46, TSPYL2, CTXND1, STX11, MLIP, PRCD, NTMT2, OIT3, CDHR5, HEPN1, PRAF2, MSH4, ACP4, CCDC9B, SPDYE6, PATE2, LTB, CEMP1, ZNF792, TDRD5, PON1, TRIM74, MGAT4D,
LHX1, LRRC38, SERTM2, TSKS, AKAIN1, GNL1, IGFL3, PLIN4, ADAM20, MYADML2, LAMP5, YPEL4, ADAD2, LCAT, CHRM4, TTC14, TRIM67, CGB2, RAD54L2, GLT6D1, OR2L5, PGR, NR1H4, KMT2B, PPP1R14A,
KANK4, GRAPL, ABCG4, STRIT1, MRM3, ATP8B3, OPRL1, OR56B4, TTLL2, AP3M2, PPIB, MYBPC1, TTC22, TREX2, CLEC5A, XCR1, ZNG1F, BAG1, CARD16, SNRPB, TYRP1, TMPRSS11A, FOXP4, NTPCR, CLEC2A,
CNTF, RFPL3, EMP1, CHD5, SASH1, YES1, SNTN, TBC1D2B, CPD, FAM43A, AQP9, KCNV1, CC2D1A, GALP, TMEM200C, CRIPT, CRH, PROB1, VTN, PFN4, FBL, PSG9, RIT1, SLC22A6, MMP1,
EPHA7, FOSB, ASB14, TSPAN32, MS4A12, PHF24, MPL, ROM1, PLA2G5, DHH, CPNE3, ABCD2, UROC1, PASD1, MAG, POU4F1, TGM7, PHLDA3, NUDT11, TEX29, OPTC, GABRR2, OXGR1, OTX2, LY6G6F,
CLEC19A, CRYBA4, NR1D1, PCDHA7, C10orf90, KCNK2, NYX, UBE2K, C6orf15, SCYGR5, GDNF, XBP1, TCEA3, PCDHGB5, PIK3R3, AGBL4, FBXO40

Silenced gene: CPHXL
